Streptomycin-120 mg/kg in Saline-Rat-Bone marrow-3d
Rattus norvegicus, Enrichr library DrugMatrix

Set type: genes differentially expressed in rat or human cells and tissues after a compound
Resource: https://ntp.niehs.nih.gov/drugmatrix/

Up-regulated or higher (335):
Wdr1, Mgst1, Abi1, Nxt1, Fam111a, Slc38a2, Hopx, C17h6orf62-ps1, Fam117a, Acta2, Gdi2, Pnpla2, Lamp1, Lig1, Dnd1, Lgalsl, Nmnat3, Pan3, Tln1, Morc3, Tyms, Ddx6, Rmnd5a, Cul3, Cox7b,
Cnp, Vwf, Ccnl1, Alox5ap, Atad1, Eif5, Gypc, Psma2, Pih1d1, Dnmt1, Tmem14c, Tubb5, Snx5, Rrm1, Anp32e, Cdk19, Plpp6, Tram1, Pdlim1, F5, Adgre5, Selenop, Fech, Ptpn11, Slc4a1,
Fkbp5, Cd63, Ube2z, Lilrb4, Psma1, Pcna, Rack1, Alox15, Rpl29, Sptbn1, Coa5, Eef1g, Zfp105, Atp1b3, Cdc25b, RGD1561181, Hipk1, Hk1, Fgl2, Nek9, Cd36, Dstn, Prg2, Nnt, Ctla2a,
Ttn, Endod1, Bsdc1, LOC682398, Lig4, Fem1b, Rheb, Idh3g, Cs, Copb2, Col1a1, Rbm3, Tfrc, Prr14l, Tmbim6, Usp38, Atp2b1, Trak2, Nin, Srd5a3, Rpl10a, Hsbp1, Rpsa, Azi2, Ywhah,
Ctsz, Hnrnpa1, Slc3a2, Selenof, Uso1, Cbll1, Ccni, Rbm8a, Xpo7, Amfr, Atp5pb, Rpl10, Plrg1, Ldha, Ptprc, Itgb1, Pdia3, Nup210, Gp5, Cnppd1, Tfdp1, Jchain, Scamp2, Degs1, Cotl1,
Tpm2, Nme1, Ppp2r1b, Mybl2, Alas2, Cpeb4, Clu, Septin5, Ctcf, Cyb5a, Hnrnpf, Cert1, Pole, Npy, Lypla2, Ctbp1, Col10a1, Bcas2, Btf3, Lbr, LOC120102456, Fmnl3, Smox, Nedd4l, Mknk1,
Tent4b, Rab6a, Vmp1, Fermt3, Sdcbp, Bst1, Prim1, Abcb10, Cd48, Impact, Ccz1, Gclm, Snw1, Kifc1, Fcnb, Ube2b, Vcam1, Sypl1, Per1, Ndufb8, Cxcl12, Lsm12, Prc1, Emb, Tpm4,
Mrfap1, Fhl1, Lars1, Lyz2, Etnk1, Sert1, Map3k12, Pecr, Hectd1, Dlgap5, Rb1, Ets1, Nedd4, Cavin2, LOC120101643, Tuba1b, Iars1, Ctse, Tmpo, Rraga, Eef1b2, Rbm39, Cdc50a, Pms2, Rpl12,
Hmgb2, Ypel4, Rac1, Pla1a, Prph, Srgn, Dot1l, RT1-Da, Tmed2, Flna, Lcp1, Prr13, Wbp2, Il16, Rbpms2, Hspa5, Rab11b, Acp5, Ccdc47, Ttyh3, Net1, Smim14, Serp1, Vdac3, Tspan3,
Cdr2, Asns, Esam, Lamp2, Rps19, Txn1, Taldo1, Ppp1cc, Ssbp3, Esd, Myh9, Picalm, P4hb, H1f0, Copa, Fam76a, Rbm18, Srsf11, Mbtps1, Akap12, Smim8, Foxm1, Snx3, Ybx1, Trir,
Ppm1a, Dock8, Cdc5l, Stmp1, Dek, Stradb, Selp, Pilrb2l2, Pon2, Gars1, Canx, Tsc22d1, Stk10, Slc16a1, Sephs1, Cltc, Mob1a, Ppif, Chac1, Cd53, Col9a2, Hck, Nploc4, Nup153, Kel,
Fth1, Peli1, Sparc, Dnajc9, Zc3h7a, Atp6v1c1, Resf1, Tubb4b, Csrp1, Minpp1, Ilk, Rpl6, Ppp1r21, Slc25a36, LOC685548, Igfbp5, Pttg1ip, Tmcc2, Srsf5, Tagln2, Mki67, Arpc1b, Hmgn1, Rnf10, Maf1,
Ogt, Nudt4, Ccna2, Plac8, Gatad1, Dars1, Stk38, Emc3, P2rx1, Spon1, Npm1, Gyg1, Vim, Ppm1b, Adam10, Slain2, Sec22b, Gabarap, Spcs3, Cbln2, Tspan8, Rasa3, Psme4, Chtopl1, Aurkb,
Rhbdd3, Nudt21, Crlf3, Oser1, Lgals3bp, Hemgn, Marchf6, Cblb, Fads1, Creg1

Down-regulated or lower (265):
Ceacam1, Nup93, Rgs2, Sec23b, Plcl2, Glod5, Clk4, Cd37, Pgam1, Baz1b, Acaa2, Rnpep, Irf7, Myadm, C1qc, Npc2, Ca2, Arl5c, Rpl21, Cuta, Sike1, Psma5, Cggbp1, Fcna, Mrpl28,
Luc7l2, Trappc13, Psmc5, Rpl35a, Gnb1, Emc10, Atp6v0b, Fancd2, Gpcpd1, Scn4a, Psme1, Atp1b1, Mmp2, Ifrd2, Nudt16l1, Tcp1, S100a4, Gsta2, Glcci1, Cdc42, Ptpn6, Nsun2, Rps10, Aif1, Fos,
Lcn2, Lyar, Zfp36, Ccdc126, C1qbp, Lsm5, Nlgn2, Bri3, Tsc22d4, Msl1, Ndufb11, Psmb3, Bpgm, Psmb4, Dhx38, Calm2, Lsp1, Mmp9, Ap2m1, Isca1, Bola1, Hprt1, Cdipt, Inhbe, Mrpl15,
Rcn3, Rps8, Ccl6, Trim27, Rab11a, RGD1564906, Zfp36l1, RT1-DMb, Psme2, Kcna2, Itpa, Gpsm3, Sae1, Ankrd13c, Trappc4, Prf1, Mrpl14, Snrnp27, Hmga2, B3GNT1, Lyl1, Ralb, Cib1, Rps3a, Cenpt,
Ccdc59, Rbbp7, Rpl32, Git2, Fcgrt, Ifrd1, Gata1, Hp, Mrpl17, Rps6, Clk3, Ip6k1, Capg, Nme2, Ran, Unc93b1, Macroh2a1, Cnot10, Rbm17, Rnaset2, Dusp2, Mrps12, Imp3, Slpi, Dynll1,
Popdc2, Clns1a, Psmd2, Mdh2, Slc7a7, Hdac1, Hspa8, Slc40a1, RGD1563521, Rsl1d1, Vsir, Polr1h, C1qa, Limd2, Dusp11, Ibsp, Pklr, C1qb, Psmc2, Khk, Tob2, Pgls, Dohh, Pum3, Serbp1,
Tacr1, Pabir1, Lrg1, Tmem214, Il1b, Abcb6, Eif4a1, Ckap5, Ier2, Mkrn1, Gda, Cops4, Chmp5, Ccdc12, Casp2, Zfx, Cr1l, S100a9, Jak3, Uqcrh, Tmem256, Pts, Ndufa5, Thoc5, Septin9,
Dennd5a, Cfl1, Selenow, Rassf5, Banf1, Mta2, Nptxr, Sf3b3, Cdk1, Rsad2, Vps51, Dhrs1, Pglyrp1, Prr14, Pcbp1, Adora3, Fbl, Mif, Tpt1, Haus4, Ppa1, Mmp14, Pik3cd, Ndufb7, Smco4,
Alad, Fzd5, Tgoln2, Coxfa4l3, Hmgb1, Rpl39, Akap17a, Ndufa3, Rps15, Txnip, Tardbp, Cnn2, Eif4e, Cdh1, Fam174a, Psmc4, Mvd, Mrps33, Msrb1, Use1, Rcor1, Kcnn4, Tmem134, Tmem50a, Carhsp1,
Stt3b, Snrpb, Jade1, Stmn1, Hspe1, Sfpq, LOC366772, Tyrobp, Calm3, Rab24, Vdac2, Msl2, Ubl4a, Eif3h, Fbxo7, Smad5, Churc1, Pqbp1, Atp5mc1, Nedd8, Hrg, Rexo2, Gripap1, Rfc1, Ap1s2,
Cebpd, Zdhhc16, Polr2g, Mtarc2, Zfand6, Capn15, Timm13, Gmfg, Col2a1, Babam2, Uba2, Prdx1, Hnrnpm, Ubl3, Tst
